Dm1 Mutant Muscle Differentiated GSE103841 1
Mus musculus, Enrichr library RNAseq Automatic GEO Signatures Mouse

Study: GSE103841
Set type: genes differentially expressed between conditions of a GEO RNA-seq study

Up-regulated or higher (250):
1700001O22Rik, Abat, Abca1, Abcg1, AC152063.15, AC164883.2, Ace, Adamtsl1, Adcy2, Agbl2, Aldh1a2, Aldh3b1, Alox5, Apba1, Apbb1ip, Ar, Arhgef16, Arhgef5, Atp2a3, Atp6v0c-ps2, Atp8a1, Atp9a, Baalc, Bche, Bean1,
Bgn, Bnc2, Btbd17, Cacna1d, Cadps2, Card6, Ccdc8, Ccl28, Ccser2, Cd302, Cd34, Cd55, Cdo1, Cela1, Chrm3, Coch, Col13a1, Col23a1, Colec12, Cotl1, Crim1, Crlf1, Csnk1d, Cspg4, Cul9,
Cyb5r2, Cyba, D430041D05Rik, Dbh, Dcn, Dmd, Dmp1, Dnah7b, Dnah8, Dnajb3, Dner, Dscaml1, Dynlt2a2, Ecel1, Eepd1, Efr3a, Egr2, Eid2, Elmo1, Emilin1, Epb41l4a, Epor, Erc2, Ermard, Ero1b,
Eva1b, Fam110c, Fam217b, Fbln2, Fgf2, Focad, Fosl2, Fry, Fxyd6, Gdf6, Gfra2, Glo1-ps, Gm11249, Gm12366, Gm13889, Gm16867, Gm42791, Gm6311, Gm8815, Gpat2, Gpr153, Gramd1c, Grb10, Gstm4, Gstp2,
Gulp1, H2-T27, Hic1, Hmga1b, Hoxc11, Hoxc12, Hoxc13, Hoxd8, Hspb8, Htatip2, Igfbp4, Igfbp6, Il1rl1, Ina, Inhba, Itgb3, Kazn, Kcnc3, Kcnj2, Klhl29, Klhl3, Klhl36, Lhx2, Lif, Lipo3,
Lox, Loxl2, Lpcat2, Lrp3, Lrrc4, Lyplal1, Mafb, Mamld1, Map10, Mapk4, Mdk, Megf6, Mgl2, Mmp15, Mmp2, Mrc2, Mtus2, Myo18b, Niban1, Nid1, Nopchap1, Nova2, Nxf7, Nynrin, P2rx7,
Pcdhb11, Pcdhb18, Pcdhga10, Pcdhga12, Pcdhga2, Pcdhga4, Pcdhga5, Pcdhgb2, Pcdhgb4, Pcdhgb6, Pde7b, Pde8b, Pdgfra, Pdzd2, Pid1, Pigw, Plbd1, Plce1, Plekhg1, Plxna4, Pm20d1, Ppfibp2, Ppp1r13b, Ppp1r16b, Prkd1,
Ptpn6, Pxdc1, Rhou, Rims3, Rmdn2, Rnps1-ps, RP23-74O12.7, Rps18-ps3, Rps18-ps5, Rps18-ps6, Rps2-ps10, Rps2-ps6, Rps4l, Rtraf, Sardh, Sbsn, Scml4, Scn3a, Scn3b, Scn5a, Sdk1, Sdk2, Sdr39u1, Sectm1a, Sel1l3,
Sh3rf1, Sim2, Skil, Slc12a8, Slc16a3, Slc18a1, Gda, Slc25a45, Slc30a1, Nat2, Slc43a2, Slc7a7, Slco2a1, Slk, Slpi, Smoc1, Srrm4, Stat6, Stox2, Syn2, Syt14, Tbkbp1, Tbx3, Tbx4, Tceanc2,
Tdrd1, Tfpi2, Tgfb2, Thy1, Tlr6, Tmem178b, Tmem179, Tmem267, Tmlhe, Tmtc2, Tox2, Umodl1, Unc5a, Usp11, Vamp5, Vstm4, Wnt5a, Xirp2, Xlr3a, Xlr3b, Zfp105, Zfp583, Zfp982, Zfp983, Zswim6

Down-regulated or lower (250):
Gm10182, Rgcc, Acap3, H2-DMb1, Arhgap21, Cbr2, Qpct, Zfp940, Ikbip, Pip5k1b, Gcdh, Steap3, Mras, Gng11, Ppp1r9a, Niban3, Trafd1, Clip3, Slfn2, Tfpi, Lhfpl2, Palm, Dio2, Rarg, Pou6f2,
Hs1bp3, Inka2, Gm14038, Trpc1, Plag1, Tusc1, Daxx, Actr3-ps, Agpat4, Mettl17, Slc24a3, Klhl22, Hmgn2-ps, Gdpd2, Sgce, Slc7a14, Cfap20dc, Gnao1, Ccdc9b, Greb1l, Stk10, Tmcc2, Igf2bp3, Irx2, Fasn,
Gm4735, Alpk1, Chst3, Tpcn2, Rps7-ps3, Zfp57, Pkd1, Fhdc1, Sema6a, Rps18, Aimp2, Ciapin1, Eif2ak4, Tfap2a, Dlx1, Vegfb, Atp6v0c, Isl2, Irak1bp1, Hcn1, Fgd3, Ankrd13b, Bud23, Igsf11, Ccdc102a,
Trim3, Amd2, Gm15501, Ppp2r2b, Fuca2, Ankrd42, Mpp1, Flot2, Fndc4, Dagla, Fst, Trip10, Klf8, Gpsm1, Coprs, Skap2, Pltp, Mx2, Cdkl2, Pdgfd, Nub1, Mei4, Fxn, Cramp1, Fut4,
Pdlim2, Rpl34-ps1, Cdk18, Mppe1, Smpdl3b, Stat2, Rbms2, Aen, Tnrc18, Prdx5, 4921513I03Rik, Gm6166, Myh7b, Dap, H2-D1, Gabbr1, Rpl15-ps6, Rmdn3, Kirrel3, Frey1, Commd3, Hoxa4, H2-Q6, Comt, Fam171b,
Tmem229b, Qdpr, Arhgef18, Gm10359, Zfp512b, St8sia4, Mroh1, Gfer, Zc2hc1a, Nup210l, Shox2, Scpep1, Irx5, Nectin2, Cacnb3, Tmem198b, Smpd3, Siva1, Amdhd2, Rnf157, Glrx5, Iqcb1, Apol6, Nkain1, Bex3,
H2-K1, Ramp3, Hoxa3, Tfpt, Scrn1, B2m, Tmem131l, H2-T22, Nyap1, Prdm15, Ptprm, Syngr3, Ccdc88b, Plppr3, Nrp2, Stxbp1, Katnb1, Comtd1, Tcea3, AW011738, Satb1, Wdfy1, Zzef1, Zfp248, Zfp40,
Tbx20, Flrt2, H2-Q7, Sh3kbp1, Bace2, Abhd8, Xaf1, Podnl1, Hspb6, H2-T10, Htra1, Nelfb, Cd109, Ano3, Gm12671, 5730596B20Rik, Epb41l3, Scarf2, Efs, Gm7666, Myo19, Nnmt, Rexo4, Sgsm2, Gng8,
Myh6, Vps36, Mrpl1, Gm6206, Casp3, Eno1b, Ccs, Trir, Zfp976, Nxn, Rfx7, Parp3, 1110038F14Rik, Oas3, Gm8116, Cd2ap, Zfp579, Tmem191, Klhl26, Pip4p1, Chchd7, Asb4, Gm13285, Pik3r2, Rpl15-ps2,
Otx1, Zfp944, Cd24a, Impa2, Dnah14, Ints11, Cuedc1, Ptrh1, H2-M5, Plgrkt, Nek3, Btn2a2, Avpr1a, Dzip1, Peg10, Dipk1a, Mreg, Basp1, Angpt4, Snx10, Idh2, Dmpk, Traf7, H2-Q5, Nsun7
